Organism: Homo sapiens
Source: Enrichr library LINCS L1000 Chem Pert
Set type: genes differentially expressed after treatment with a drug or compound
Resource: https://clue.io/

Up-regulated or higher (39):
- AKAP8L (A-kinase anchoring protein 8 like)
- AKT1 (AKT serine/threonine kinase 1)
- ALDH3A2 (aldehyde dehydrogenase 3 family member A2)
- APOC1 (apolipoprotein C1)
- ARID1A (AT-rich interaction domain 1A)
- ATG4B (autophagy related 4B cysteine peptidase)
- BAIAP2 (BAR/IMD domain containing adaptor protein 2)
- BSPRY (B-box and SPRY domain containing)
- C5 (complement C5)
- CD55 (CD55 molecule (Cromer blood group))
- CEACAM7 (CEA cell adhesion molecule 7)
- CENPC (centromere protein C)
- CHAF1B (chromatin assembly factor 1 subunit B)
- CHCHD7 (coiled-coil-helix-coiled-coil-helix domain containing 7)
- COL11A2 (collagen type XI alpha 2 chain)
- CRY2 (cryptochrome circadian regulator 2)
- CYLD (CYLD lysine 63 deubiquitinase)
- CYP2W1 (cytochrome P450 family 2 subfamily W member 1)
- DICER1 (dicer 1, ribonuclease III)
- EML3 (EMAP like 3)
- FNBP1 (formin binding protein 1)
- GRID2 (glutamate ionotropic receptor delta type subunit 2)
- HFE (homeostatic iron regulator)
- HSP90B1 (heat shock protein 90 beta family member 1)
- HSPH1 (heat shock protein family H (Hsp110) member 1)
- IGHM (immunoglobulin heavy constant mu)
- KLHL21 (kelch like family member 21)
- MELK (maternal embryonic leucine zipper kinase)
- MPC2 (mitochondrial pyruvate carrier 2)
- NREP (neuronal regeneration related protein)
- PHGDH (phosphoglycerate dehydrogenase)
- POLG2 (DNA polymerase gamma 2, accessory subunit)
- PPARG (peroxisome proliferator activated receptor gamma)
- RBM15B (RNA binding motif protein 15B)
- REG1CP (regenerating family member 1 gamma, pseudogene)
- RRP8 (ribosomal RNA processing 8)
- STIMATE (STIM activating enhancer)
- UBE3B (ubiquitin protein ligase E3B)
- ZNF586 (zinc finger protein 586)

Down-regulated or lower (10):
- ADIPOR2 (adiponectin receptor 2)
- AKAP9 (A-kinase anchoring protein 9)
- CADM4 (cell adhesion molecule 4)
- IFNA14 (interferon alpha 14)
- INPP5D (inositol polyphosphate-5-phosphatase D)
- KAZN (kazrin, periplakin interacting protein)
- KLK13 (kallikrein related peptidase 13)
- NPHS1 (NPHS1 adhesion molecule, nephrin)
- NRF1 (nuclear respiratory factor 1)
- RAB3GAP2 (RAB3 GTPase activating non-catalytic protein subunit 2)

Gene list: CPC013 VCAP 6H-geldanamycin-10.0
